Set: CPC018 MCF7 24H-estradiol-10.0
Species: Homo sapiens
Database: Enrichr library LINCS L1000 Chem Pert
Set type: genes differentially expressed after treatment with a drug or compound
Resource: https://clue.io/

Up-regulated or higher (39):
ACAA2, ADH5, ANKRA2, APOE, ASB4, ATRAID, BATF, BCAT2, BZW1, CD8B, DSG2, DTNB, FAM149B1, HTR3A, IGHM, IL16, ITGB5, KCNF1, KCNQ1, LRP3, MARS1, MLN, NAXD, NPM1, NPM3,
OGFRL1, PLPBP, PNP, PPP2R5D, PTPN12, RAD50, TMEM230, WSB1, ZNF148, ZNF93, ZRSR2, ZSCAN12, ZYX, ZZEF1

Down-regulated or lower (8):
PDE4DIP DUSP7 CD164 ISL1 ANKRD2 CASKIN2 FMO2 ADRA2A
